# BRD-K39256324_Rottlerin_PC3_24.0_h_10.0_um

Organism: Homo sapiens
Source: Harmonizome dataset LINCS L1000 CMAP Signatures of Differentially Expressed Genes for Small Molecules
Set type: small molecule perturbation
Association: gene-small molecule associations by differential expression of gene following small molecule perturbation
Measurement: gene expression by L1000 assay

Increased expression (91):
- 1060P11.3
- AARS1 (alanyl-tRNA synthetase 1)
- AKR1C1 (aldo-keto reductase family 1 member C1)
- AKR1C2 (aldo-keto reductase family 1 member C2)
- AKR1C3 (aldo-keto reductase family 1 member C3)
- ALAS1 (5'-aminolevulinate synthase 1)
- ARHGEF2 (Rho/Rac guanine nucleotide exchange factor 2)
- ASNS (asparagine synthetase (glutamine-hydrolyzing))
- ASS1 (argininosuccinate synthase 1)
- ATF4 (activating transcription factor 4)
- CARS1 (cysteinyl-tRNA synthetase 1)
- CBS (cystathionine beta-synthase)
- CCPG1 (cell cycle progression 1)
- CDKN1A (cyclin dependent kinase inhibitor 1A)
- CEBPG (CCAAT enhancer binding protein gamma)
- CHI3L1 (chitinase 3 like 1)
- CHIC2 (cysteine rich hydrophobic domain 2)
- CLGN (calmegin)
- CTH (cystathionine gamma-lyase)
- CXCL2 (C-X-C motif chemokine ligand 2)
- CXCL3 (C-X-C motif chemokine ligand 3)
- CXCL5 (C-X-C motif chemokine ligand 5)
- DDIT3 (DNA damage inducible transcript 3)
- DDIT4 (DNA damage inducible transcript 4)
- DNAJB9 (DnaJ heat shock protein family (Hsp40) member B9)
- DYRK3 (dual specificity tyrosine phosphorylation regulated kinase 3)
- ECM1 (extracellular matrix protein 1)
- EIF2AK3 (eukaryotic translation initiation factor 2 alpha kinase 3)
- EPAS1 (endothelial PAS domain protein 1)
- EPRS1 (glutamyl-prolyl-tRNA synthetase 1)
- FNDC3B (fibronectin type III domain containing 3B)
- FRZB (frizzled related protein)
- G0S2 (G0/G1 switch 2)
- GARS1 (glycyl-tRNA synthetase 1)
- GFPT1 (glutamine--fructose-6-phosphate transaminase 1)
- GPM6B (glycoprotein M6B)
- GSDMB (gasdermin B)
- GTPBP2 (GTP binding protein 2)
- HERPUD1 (homocysteine inducible ER protein with ubiquitin like domain 1)
- HMOX1 (heme oxygenase 1)
- HSPA13 (heat shock protein family A (Hsp70) member 13)
- IFI27 (interferon alpha inducible protein 27)
- IFRD1 (interferon related developmental regulator 1)
- IL1A (interleukin 1 alpha)
- IL1B (interleukin 1 beta)
- IL6 (interleukin 6)
- INHBE (inhibin subunit beta E)
- KCNN4 (potassium calcium-activated channel subfamily N member 4)
- LAMB3 (laminin subunit beta 3)
- LARP6 (La ribonucleoprotein 6, translational regulator)
- LGALS4 (galectin 4)
- MARS1 (methionyl-tRNA synthetase 1)
- MTHFD2 (methylenetetrahydrofolate dehydrogenase (NADP+ dependent) 2, methenyltetrahydrofolate cyclohydrolase)
- NIT1 (nitrilase 1)
- NNMT (nicotinamide N-methyltransferase)
- NPC1 (NPC intracellular cholesterol transporter 1)
- NUPR1 (nuclear protein 1, transcriptional regulator)
- OLFM4 (olfactomedin 4)
- OSBPL10 (oxysterol binding protein like 10)
- PCK2 (phosphoenolpyruvate carboxykinase 2, mitochondrial)
- PDGFA (platelet derived growth factor subunit A)
- PHGDH (phosphoglycerate dehydrogenase)
- PMAIP1 (phorbol-12-myristate-13-acetate-induced protein 1)
- PPIB (peptidylprolyl isomerase B)
- PSAT1 (phosphoserine aminotransferase 1)
- PTX3 (pentraxin 3)
- S100P (S100 calcium binding protein P)
- SARS1 (seryl-tRNA synthetase 1)
- SEC22B (SEC22 homolog B, vesicle trafficking protein)
- SEL1L (SEL1L adaptor subunit of SYVN1 ubiquitin ligase)
- SEL1L3 (SEL1L family member 3)
- SERINC3 (serine incorporator 3)
- SERPINB1 (serpin family B member 1)
- SHMT2 (serine hydroxymethyltransferase 2)
- SLC3A2 (solute carrier family 3 member 2)
- SLC7A1 (solute carrier family 7 member 1)
- SLC7A11 (solute carrier family 7 member 11)
- SLC7A5 (solute carrier family 7 member 5)
- SPINK1 (serine peptidase inhibitor Kazal type 1)
- SPINT2 (serine peptidase inhibitor, Kunitz type 2)
- SRGN (serglycin)
- TARS1 (threonyl-tRNA synthetase 1)
- TRIB3 (tribbles pseudokinase 3)
- UFM1 (ubiquitin fold modifier 1)
- UPP1 (uridine phosphorylase 1)
- VEGFA (vascular endothelial growth factor A)
- WARS1 (tryptophanyl-tRNA synthetase 1)
- WDR45 (WD repeat domain 45)
- WIPI1 (WD repeat domain, phosphoinositide interacting 1)
- XPOT (exportin for tRNA)
- YARS1 (tyrosyl-tRNA synthetase 1)

Decreased expression (71):
RRM2, LIG1, DCK, MCM4, TFDP1, MCM3, TYMS, FANCI, ZBTB18, ASF1B, HOXC6, SOX4, FEN1, UBR7, SORD, MCAM, PCNA, PRC1, G3BP1, TNC, ZWINT, OLFM1, CCNB2, ATAD2, CCND1,
MCM2, TFF3, HOXA10, BAG3, GATM, SLC27A2, CRYZ, SKP2, STMN1, ALCAM, H2AX, CDK1, EMP2, MCM5, RGS2, CCNE2, CCNA2, BNIP3, FGFR3, CDC25A, MCM10, TMEM97, KIF2C, GINS2, MSH6,
TACC3, CDCA4, IRX5, DTL, TRIM28, RFC5, NETO2, RRM1, EPB41L2, AKAP7, SPDEF, SUV39H1, PLK1, SMC4, PCLAF, PAICS, TMF1, KIF20A, POLA2, MARCKSL1, CENPU
